Soluble Proteins In The Brains Of Q175 Mice PMID31138642
Homo sapiens, Enrichr library HDSigDB Human 2021

Study: PMID:31138642
Set type: gene signatures collected for Huntington's disease research
Resource: https://www.hdinhd.org/

Genes (46):
CHMP1B2P, LZTS1, PRKAB2, ARMCX3, GPR162, WWP1, ITGA2, CPTP, P4HA1, RASA3, MB21D2, TBC1D13, NFIB, TRIOBP, COG4, UNC13C, DGAT1, THUMPD3, ADPRM, ARID1B, GOLGA4, TMUB1, VPS37A, CERT1, CR1L,
LACTB2, GCC2, CR1, SPTA1, USP39, TNC, CHMP1B, COPRS, ANGEL2, ABCB10, PTPRG, LARP6, PAG1, MYCBP, TRAPPC1, TBC1D7, SLITRK4, RANBP6, DOCK9, RUSF1, ANTKMT
